Experiment: MYC KD HUMAN GSE5823 CREEDSID GENE 2220 DOWN
Species: Homo sapiens
Database: ChEA3 benchmark signatures
Content: genes that go down after a single transcription factor is knocked out, knocked down or overexpressed (GEO study)

Genes (394):
A1BG-AS1, AACS, ABHD5, ACD, ACE, ACHE, ACTL6B, ACTRT2, ADCK1, ADORA2A-AS1, AGTR1, AHDC1, AKIRIN2, AKR1C4, AKR1C6P, ANKRD29, ANXA2P1, ANXA8, AP1S1, APCDD1L, APOBEC1, APOL5, ARAP2, ARL6IP1, ASF1B,
ATF5, ATG4B, ATIC, ATP1B2, ATP7A, ATRN, AZGP1P1, BANP, BCL3, BEST2, BFSP2, BLOC1S3, BPHL, BTG2-DT, C1QTNF1-AS1, CABLES2, CADPS2, CAPN11, CASQ2, CCNB3, CCNH, CCT7, CD1D, CDK18, CEACAM21,
CFHR4, CHI3L2, CHKA, CIP2A, CITED1, CLASRP, CLCNKA, CLEC14A, CLEC2D, CLIP1-AS1, CLN8, CNDP1, CNIH3, CNTN3, CNTNAP3, COL17A1, COMMD4, COQ8A, CORO7, CPEB1, CRABP1, CREB3L1, CSTA, CTDP1, CTIF,
CYB5D2, CYP2A13, CYP7A1, CYYR1, DCAF12, DCAF12L1, DDHD1, DDX3Y, DEFA3, DEFB106A, DEFB4A, DERA, DIDO1, DMD, DOC2B, DPH6-DT, DYNC1I1, ECM2, EFNB3, EGLN3, EIF2AK1, EIF3I, EIF4H, EMC2, EMP2,
ENPP7, EOLA1-DT, ERI1, ERP29, ESX1, EVA1A, EVI2B, EXO1, F3, FABP7, FAM230C, FAM24A, FBN3, FBXL12, FBXL5, FBXL9P, FDFT1, FGB, FGD1, FGFBP1, FHOD3, FKBP7, FNDC1, FOXJ3, FOXN3,
FTSJ3, GAGE12I, GATB, GC, GHSR, GIMAP2, GJA4, GKN2, GLDC, GNAT3, GNL3L, GOLGA6L10, GPC4, GPR174, GYPA, GYS2, H1-7, H2AC11, H4C1, HAUS3, HAUS5, HERC4, HPDL, HSD3B7, ICAM3,
ID3, IGHA2, IL10RA, IL17F, IL1R2, IMPA2, INPP4B, ITIH2, ITIH6, ITPR1-DT, KCND3, KCNJ8, KCTD1, KDM6A, KHDC1L, KLK5, KLRG1, KRT32, KRTAP1-5, KRTAP3-1, KRTAP3-2, KRTAP4-11, LAMA2, LCK, LCMT1,
LEP, LINC00668, LINC00851, LINC00865, LINC00917, LINC00922, LINC00926, LINC01101, LONRF1, LPCAT1, LRRC37A4P, LRRC69, LSM6, LY6G6F, LYPD3, LYSMD1, MAGED1, MAN2C1, MAP3K7CL, MAP3K8, MB, MCM3, MED8, MELK, MGAT4C,
MGMT, MGP, MIIP, MIR181A2HG, MIR7-3HG, MMP23B, MN1, MND1, MNDA, MOGAT2, MRPL33, MRPL45P2, MRPL51, MRPS21, MSLN, MSMB, MSTN, MSTO1, MTAP, MTFR2, MTMR14, MTMR4, MUC2, MX2, MYH7,
NACC1, NADK2, NCF1, NCSTN, NDUFV2, NEURL1B, NIBAN1, NKAPL, NKRF, NMB, NMBR, NMT2, NMUR1, NOBOX, NOTCH2NLA, NPLOC4, NSRP1, NUDCD1, NUTF2, OBI1, OLFM2, OOEP, OR2A7, OR51B6, OR51I2,
ORC1, P2RX4, P3H4, P4HTM, PAGE4, PAX8-AS1, PCDHB18P, PCDHGA9, PDCD4-AS1, PDSS1, PDZD11, PELI2, PEX5L-AS2, PHF2, PIP5KL1, PLEKHM1, PLK3, PLK4, PLPP7, PLPPR5, PNMA3, POU6F2-AS2, PPFIA3, PRB4, PRDM6,
PRM1, PRSS2, PSCA, PSPH, PTGER4, PTPRCAP, PTPRN, PTRH2, PTTG2, RAB30-DT, RAB3A, RAB3B, RACGAP1P1, RAD51, RBM19, RFLNA, RGL2, RIPPLY3, ROPN1, RPLP0P6, RPS17, RSPH14, RSPH4A, SAP30, SASH3,
SAT2, SCO1, SDCBP2-AS1, SECTM1, SERPINA3, SERPINB11, SERPINB3, SERPINI1, SFRP1, SFTA3, SGIP1, SH3BGR, SH3BGRL2, SHE, SIL1, SKIC2, SLC15A2, SLC16A2, SLC17A3, SLC25A10, SLC25A19, SLC26A9, SLC46A1, SLC5A6, SLC60A1,
SLC6A4, SLIRP, SLIT3, SMAD6, SOX18, SPCS1, SPRN, SPRR1A, SRL, SSNA1, SSTR1, STAG3, SYNC, TAL2, TAS2R40, TBC1D10B, TCF4, TESMIN, TGFA, TLR4, TLX3, TMCC2, TMEM115, TMEM163, TMEM181,
TMEM183A, TMEM255B, TMEM67, TNIP2, TP63, TPH2, TRAV12-2, TRIM8, TSNAX-DISC1, TSPOAP1, TTI2, TTYH2, TUBG2, TUG1, TYMP, UBALD2, UBLCP1, UBTD1, UNC5B, UQCRQ, USP24, USP39, USP54, VIRMA, VSIG4,
WDR83OS, WTIP, WWTR1-AS1, YKT6, ZBTB11-AS1, ZBTB48, ZC3H18, ZC3H6, ZFYVE28, ZKSCAN2, ZMYM1, ZNF34, ZNF541, ZNF558, ZNF596, ZNF649, ZNG1F, ZPR1P1, ZYG11A
